Gene list: Tlr4 mutation mouse GSE476 sample 1534
Species: Mus musculus
Database: Enrichr library Gene Perturbations from GEO
Study: GSE476
Set type: genes differentially expressed after knockdown, knockout, mutation or overexpression of the named gene
Resource: http://www.ncbi.nlm.nih.gov/geo/

Up-regulated or higher (453):
2210419D22Rik Abcd3 Abracl Acadm Acly Actc1 Actg1 Actr3 Adgrl1 Adrb2 Agrn Ahcyl1 Ahnak Akr1a1 Alas2 Alcam Aldoa Anapc11 Anxa11 Anxa6 Apbb1ip App Arglu1 Arhgdia Atp11a
Atp5mj Atp6v0c Atp6v1b2 AU020206 Azin1 B4galt1 BC004004 BC094435 Bcap31 Bgn Bnip3l Bpnt2 Brk1 Btf3 Bzw1 C78339 Cadm1 Calm1 Calm2 Capza1 Capza2 Cav1 Cavin1 Cbfb Ccn2
Cd164 Cd24a Cd47 Cd59a Cd63 Cd74 Cd93 Cd99 Cdc42 Cdh5 Cebpa Cebpb Ces1d Cfl1 Chd4 Chuk Clic4 Clk1 Cltc Cnih1 Cnn2 Cnn3 Cog6 Col1a1 Col4a1
Col4a2 Col6a1 Col6a3 Copa Copb2 Cox7a2 Cp Cpne3 Cript Csde1 Csnk1a1 Ctbp1 Ctdsp2 Ctla2a Ctnnb1 Ctnnd1 Ctps1 Cyb5r4 Cyp4b1 Cyp4v3 Cystm1 Dag1 Dazap2 Dbi Dcn
Dctn1 Ddx17 Ddx39b Ddx3y Dennd2b Dipk2a Dnaaf10 Dnaja1 Dock9 Dpf2 Dstn Dusp1 Dynlt1a Ece1 Efnb2 Ei24 Eid1 Eif2s3x Eif2s3y Eif4a2 Eln Elovl5 Emp1 Emp2 Eng
Nbl1 Epn1 Eps15 Ero1a Esd Ezr F11r Fam120a Fam171a1 Fkbp1a Fkbp8 Fkbp9 Fmo1 Fscn1 Gabarap Gabarapl1 Glmp Glrx3 Gm10845 Gm11847 GM19558 Gm6570 Gm9292 Gnai2 Gnai3
Gnb2 Golph3 Gpam Gpi1 Gpx1 Gpx3 Gsk3a Gstm1 Gstp1 Gtpbp4 H1f0 H2-Aa H3f3b H6pd Hba-a2 Hbb-b2 Hc Hdgf Hdlbp Hgs Hif1a Hip1r Hnrnpa2b1 Hnrnpd Hnrnph1
Hsd17b11 Hsp90aa1 Hsp90ab1 Hsp90b1 Hspa9 Hspd1 Htra2 Id2 Ier2 Ifitm3 Igfbp2 Igfbp6 Igsf10 Il10rb Inpp5k Iqgap1 Itm2b Bri3 Itpkb Jup Kdelr1 Mpp1 Kit Kitl Klf6
Klhl9 Kmt2e Krtap5-1 Lamc2 Lamp1 Lamp2 Laptm4a Laptm5 Lats2 Ldb2 Lims1 Llgl1 LOC100504226 LOC674800 Lpp Lrp1 Lrrc58 Lrrc8a Ltbp4 Ly6a Ly6e Lypla2 Macf1 Mapk3 Mapre1
Marchf6 Marchf7 Marcks Mark2 Matr3 Mbnl1 Mcam Mcl1 Mcrip1 Mdfic Mef2d Mfge8 Mmp14 Morf4l1 Mpeg1 Mrpl52 Msn Muc1 Myadm Myh14 Mylk Nab1 Nav2 Ndfip1 Nek7
Nfib Nfkb1 Nisch Nomo1 Npm1 Npnt Nrep Nrp1 Nucb1 Nudcd3 Numa1 Ogn Paqr7 Pcbp2 Pcdhga10 Pea15a Pgrmc1 Phldb2 Pigr Pkp4 Plac8 Pls3 Pltp Pon1 Postn
Ppp1cb Ppp1r21 Ppp2r1a Ppp2r5a Ppp3ca Prdx1 Prkacb Prkar1a Prnp Psma3 Psma4 Psma6 Psmc6 Psmd6 Ptma Ptms Ptov1 Ptp4a1 Ptpa Ptpre Ptprf Pum2 Qki Rab11b Rab5c
Rab9 Ralbp1 Ramp2 Rasip1 Rbbp7 Rbms1 Rdx Reck Rela Rere Retreg1 Rfng Rgs3 Rhob Rin2 Rnasek Rnf10 Rnf141 Rnf145 Rnf167 Rnf181 Rpl22l1 Rpl3 Rpl37a Rpl41
Rpl5 Rpl7 Rpl7a Rplp1 Rps10 Rps11 Rps15a Rps17 Rps19 Rps24 Rps27a Rps27rt Rps3a1 Rps4x Rps6 Rtn4 Rxrb S100a11 Sar1a Sat1 Scarb1 Scd1 Scd2 Sec16a Sec61g
Septin7 Serinc3 Serpinb9 Sft2d1 Sftpb Sgk1 Sh3bgrl Shisa5 Shroom3 Skap2 Ski Slc12a2 Slc25a36 Slc34a2 Slc39a4 Slc39a8 Smad6 Smarca2 Snrpe Sod3 Sox18 Sp3 Sparc Sparcl1 Spock2
Sprr1b Sptan1 Sptbn1 Srebf1 Add1 Srp68 Srsf2 St8sia4 Stom Strn3 Stx7 Sumo3 Surf4 Svil Tab2 Tceal9 Tcf12 Me1 Tek Tent5c Tgfb1i1 Tie1 Timm17b Timp3 Tjp1 Tle5 Tmed7
Tmem119 Tmem123 Tmem176b Tmem250 Tmsb10 Tmsb4x Tnpo1 Tnpo2 Tns2 Top1 Tpp1 Tra2b Trim28 Trnt1 Tsc22d1 Tspan7 Tspan9 Tuba1a Tuba1b Tuba1c U2af2 Uba2 Ube2g1 Ube2n Ube2r2
Ubl3 Ubr4 Ugdh Ugt1a10 Unc119b Uqcrb Uqcrh Usp34 Usp9x Vbp1 Vcl Vwf Wbp2 Wdr1 Wnk1 Xpr1 Yipf4 Ywhag Ywhaz Zc3h3 Zfand6 Zfp36l1 Zfp960 Zmym4 Zmynd11
Zranb2

Down-regulated or lower (147):
Gapdh, Rplp0, Igkv6-23, Krtcap2, Pld3, Krt19, Eif4a3, Fasn, Uqcr11, Mxd4, Serpinh1, H2-Q2, Jund, Gsto1, Rpl6, Rps23, Atp5f1c, Elob, Vegfa, Plin2, Msrb1, Rpl37, Kctd10, Cldn5, Cope,
Spp1, Rnh1, Rpl18, Ubc, Epas1, Dap, Map1lc3b, Gsn, Gtf2f2, Rpl8, Dynll1, Mdh2, Ear2, H2-K2, Apoe, Cyb5a, Psma7, Cst3, Prdx6b, Ndufb2, Ly6c1, Csrp1, Tubb5, Lyz2, Rpl21,
Cox7c, Rps7, Hba-a1, Rpl28, Suclg1, Itgb2, Psmb8, Arf1, F3, Ctsh, Ier3, Ctsd, Pdia6, Tpm1, Mt2, Snrpb, Npc2, Sqstm1, Tmod3, Chchd10, Xbp1, Rps5, Rpl34, Rps16-ps2, Slc25a4,
Tyrobp, Sdhd, Hp, Rps18-ps6, Psmb6, Actb, Wbp1, Cox6a1, Txn1, Maf1, Rps3, Cd9, Scgb1a1, Ifi27, H2-D1, Sftpc, Tagln2, Cyba, Id3, Dscaml1, Igha, Rab7, Hbb-b1, Fth1, Rps26,
Lrg1, Sbds, Gm11353, Igkc, Sdhb, Saa3, Cox6a2, Hk1, Ybx1, Fkbp2, Mid1ip1, Icam1, Anxa1, Ftl1-ps2, LOC100504882, Uqcr10, H2bc4, H2ac6, Rnaset2a, Mgp, Baiap2l1, Sec61b, Lgals1, Hspa8, Cyp2f2,
Oaz1-ps, Myh6, Ran, Uqcrq, Krt8, Imp3, Rack1, Ldha, Cox6c, Myl12b, Selenof, Rpl10, Eef1a1, Anxa5, Rps2, Hspa5, H2-T13, Clic1, Ubb, Cdk2ap2, Cox5b, Ndufb6
